Gene set: Perhexiline-320 mg/kg in CMC-Rat-Liver-3d
Species: Rattus norvegicus
Database: Enrichr library DrugMatrix
Set type: genes differentially expressed in rat or human cells and tissues after a compound
Resource: https://ntp.niehs.nih.gov/drugmatrix/

Up-regulated or higher (304):
Abcc2, Abcd3, Abhd14b, Abhd2, Acadvl, Ace, Acsl1, Acsl4, Acsm2, Adi1, Adss2, Adtrp, Ak3, Akap4, Akr1c14, Akr1d1, Aldh3a2, Aldh6a1, Amacr, Aox1, Apcs, Apoa1, Apoa2, Apoa5, Arf4,
Arl8b, As3mt, Tat, Atp2b1, Atp5f1d, Atp6v0b, Azgp1, Baat, Babam2, Banf1, Bcap31, Bet1, Bnip3l, Bri3, Btf3, Bzw1, C18h18orf32, C1s, C3, C4bpb, C5h1orf50, C9, Capn15, Cavin3, Ccdc47,
Ccl22, Cdc42, Cdip1, Cdo1, Cebpa, Cept1, Cfi, Chpt1, Cisd1, Cldn3, Clk4, Clta, Cltc, Clu, Cnppd1, Commd5, Cp, Cpn1, Cpq, Cpt1a, Csad, Csde1, Cstb, Ctsd, Ctsl,
Cul3, Cyb5a, Cyp2a2, Cyp2c22, Cyp2c6, Cyp2e1, Cyp3a18, Cyp3a23-3a1, Cyp3a9, Cyp51, Cyp7a1, Dcxr, Ddc, Ddx27, Ddx6, Decr1, Depp1, Dgat2, Dnajb9, Uox, Dpys, Dram2, Dus1l, Dusp2, Dync1li2,
Ebp, Eci3, Eef1b2, Eif2s2, Eif5, Emc3, Enpp1, Enpp2, Enpp3, Ephx1, Erlin1, Etf1, F5, Fabp7, Fads1, Fah, Fmo1, Fmo3, Fmo5, Fndc3b, Fyttd1, G3bp2, Gabarap, Gdf15, Gjb1,
Gk, Glul, Glyatl2, Gne, Gpnmb, Gsta2, Gtf2h5, Hacl1, Hbp1, Herpud1, HIAT1, Hmga2, Hmgcs1, Hp, Hprt1, Hsbp1, Hsd17b2, HSD3B, Hspa5, Icam1, Idi1, Il6r, Il6st, Itih4, Ivns1abp,
Jade1, Kcna2, Klf15, Klf9, Klkb1, Lactb2, Lamp1, Lamp2, Lgals3bp, Lgals8, LOC679725, Lyplal1, Man1a1, Manf, Marchf6, Mat1a, Mfsd2a, Mgat3, Minpp1, Mmp2, Mrpl30, Mrpl43, Mrps5, Msmo1, Mtarc2,
Mtch2, Ndfip1, Ndufb11, Nit1, Nlgn2, Nme3, Npc2, Nploc4, Npm1, Nptxr, Nqo1, Nr1d2, Nr1h3, Nr1i2, Nrep, Nudt4, Nupr1, Pabir1, Pah, Pbld1, Pcbp1, Pck1, Pcsk7, Pdia3, Perp,
Pfdn1, Pfkfb1, Pgk1, Pgrmc1, Phb2, Pigr, Pkdcc, Plpbp, Plpp3, Pnpla2, Polg2, Pon1, Pon2, Ppcs, Ppp1cb, Ppp2cb, Ppp4r3a, Psenen, Psma1, Psma6, Psmd6, Ptpn11, Puf60, Pxmp4, Rab5if,
Rapgef4, Rbm8a, Rbp1, Retreg1, RGD1561181, RGD1565889, Rhot1, Rmnd5a, Rnase4, Rnd2, Rnf130, Rnpc3, Rpl10, Rpl10a, Rpl6, Rpp14, Rps11, Rps3a, Rps8, Rraga, RT1-Da, Sar1b, Sat2, Sc5d, Scn4a,
Sds, Secisbp2l, Selenoi, Selenop, Serp1, Serpina3c, Serpina3m, Serpina3n, Serpind1, Sfr1, Slc10a1, Slc27a2, Slc2a2, Slc37a4, Slc38a3, Slc38a4, Slc40a1, Slc6a13, Slco1a1, Slco1a8, Smim14, Snw1, Srsf5, Stmp1, Sub1,
SULT1C1, Sult2a1, Tacr1, Tcp1, Tm4sf4, Tmed2, Tmem256, Tnfsf12, Tram1, Tsku, Tspan12, Txnip, Ube2b, Ube2g1, Ube2z, Ubl3, Ubqln1, Ugdh, Ugp2, UGT1A6, Ugt2b15, Upb1, Uqcrh, Vdac2, Vmp1,
Wbp2, Zeb1, Zfand6, Zfp354a

Down-regulated or lower (296):
Aadat, Abat, Abcb11, Abcc6, Acaa1b, Acaa2, Acad8, Acadl, Acadm, Acads, Acat1, Acly, Acox1, Acox2, Acp2, Acss2, Acta2, Acy1, Adh1c, Adhfe1, Adora3, Agpat2, Aifm1, Akr1a1, Alad,
Alas2, Aldh16a1, Apoc1, Apoe, Araf, Arap1, Arhgef19, Atp5f1c, Atp5mc1, Atp5mc3, Atp5mf, Atp5po, Bckdhb, Bkgd, Bltp1, Bmal1, Bmp1, Bsg, C13h1orf115, C1qa, C2, Ca3, Calm2, Carhsp1, Ccl6,
Ccz1, Cd74, Cdc50a, Cdh17, Cdipt, Cela1, Cfl1, Chchd3, Chdh, Cisd3, Clpx, Cmtr1, Comt, Cope, Cops9, Cox5a, Cox7b, Cpb2, Crym, Csrp1, Cth, Cycs, Cyp1a2, Cyp2c11, Cyp2f4,
Cyp4f6, Dab2ip, Dexi, Diaph1, Dlc1, Dmgdh, Dusp3, Echdc1, Echdc2, Eef2, Enpep, Ephx2, Ergic1, Fabp1, Fads2, Fasn, Fbp1, Fetub, Fgb, Fth1, G0s2, G6pc1, Gamt, Gbe1, Gc,
Gcgr, Gchfr, Gck, Gclc, Gclm, Gda, Gldc, Gls2, Gnmt, Grn, Gstm1, Gstt3, Haao, Hacd2, Hadh, Hao2, Helz2, Hhex, Hnrnpk, Hrg, Hsd17b6, Hspa8, Hspe1, Ibsp, Ifngr1,
Immt, Inmt, Inpp5d, Insig2, Irak1, Irf2bpl, Itih3, Itpa, Kank1, Kdelr1, Kdelr2, Khk, Pnp, Kmt2b, Kynu, Lamtor2, Ldha, Ldhal1, Lipc, LOC100125365, LOC120101643, LOC685548, Lrp1, Lypla1, Macrod1,
Macroh2a1, Maob, Mbl1, Mcee, Mdh2, Me1, Mfn2, Mgat4b, Mgmt, Mgst1, Mif, Mlycd, Mogs, Mpnd, Mpst, Mrfap1, Mst1, Mtarc1, Myh9, Ndufa3, Ndufb8, Ndufs2, Ndufv2, Nedd8, Nherf1,
Nipsnap1, Nit2, Nme2, Nnt, Nomo1, Notch2, Nr0b2, Nr1h4, Nsdhl, Oaf, Ola1, Os9, Osgin1, Ostf1, Otc, P4hb, Parp16, Pcca, Pdia5, Pdlim1, Pemt, Pgam1, Phlda3, Pklr, Pmpca,
Pmvk, Pnrc1, Popdc2, Ppa1, Ppif, Ppp1r3c, Prdx4, Prelid1, Prodh1, Prodh2, Prph, Psmb3, Psme1, Pts, R3hdm2, Rack1, Rarres2, Rbis, RGD1309362, RGD1564906, RGD1565157, Rida, Rnf8, Rpl23, Rpl29,
Rps10, Rps15, Rps17, Rps19, Rps20, Rps6, Rpsa, Samm50, Sdhb, Serpina10, Serping1, Sert1, Shfl, Shmt2, Sigmar1, Slc16a1, Slc22a1, Slc22a18, Slc22a7, Slc39a4, Smad5, Smpd1, Sod1, Sod2, Sparc,
Spp2, Sptbn1, Sqor, Ssna1, St3gal6, Stac3, Stard10, Stmn1, Stt3b, Sult1a1, Sult1e1, Sumo3, Tbca, Tfrc, Tgoln2, Timm8a1, Tmed10, Tmed7, Tmed9, Tmem14c, Tmem150a, Tmem205, Tmem223, Tmem50a, Tmem97,
Tmpo, Tpt1, Trap1, Tsc22d1, Tspan31, Tst, Ttc13, Ttn, Tubb4b, Txn1, Uqcrc2, Urah, Urod, Usp38, Vkorc1, Vtn, Wbp1l, Wfdc2, Xpo7, Ybx3, Zfp36l1
